Set: Basophils Prime Group Neuropeptide-Mediated GSE150793 1
Species: Mus musculus
Database: Enrichr library RNAseq Automatic GEO Signatures Mouse
Study: GSE150793
Set type: genes differentially expressed between conditions of a GEO RNA-seq study

Up-regulated or higher (250):
1700019A02Rik, 4930550C14Rik, Abi3, Ccr9, Aco1, Adamts13, Adamtsl4, Adgrg5, Adrm1, Aldh1a3, Alg2, Ap2a1, Arhgef1, Arsb, Atn1, B3gnt7, Bag6, Bak1, Bcl3, Bcl9l, Bmyc, C130073F10Rik, C1qtnf6, C2, Ca2,
Calhm6, Calr, Carmil2, Ccdc102a, Cd38, Cd3e, Cd4, Cd8a, Cdk5r1, Cfl1, Chst12, Cic, Clic5, Clip2, Cln6, Cma1, Cnot3, Copa, Coxfa4l3, CR936839.1, Ctsg, Ctsw, Dennd4b, Dgka, Dhcr7,
Cit, Dhrs3, Dot1l, Dtx3, E030037K01Rik, E2f4, Ecm1, Eif4ebp2, Enpp4, Enpp5, Entpd1, Eomes, Epn1, F2rl2, Fads1, Fcer1a, Fgf18, Fmnl1, Gbf1, Gbp5, Gimap3, Gimap7, Gltp, GM10040, Gm10182,
Gm12168, Gm12250, Gm14648, GM20721, Gm3468, Gm4149, Gm4956, Gm5345, Gm5621, Gm5981, Gm7694, Gm8741, Gm9755, Gnai2, Gpr18, Gpr33, Gzmb, H3c1, H3f3c, Hadha, Hdgfl3, Hgs, Hic1, Hk1, Homer2,
Hopx, Hsd11b1, Ido1, Igtp, Il18bp, Irf8, Jaml, Jun, Jund, Klf4, Klra1, Klra6, Klra7, Klrc1, Klrd1, Klre1, Klrk1, Lgals3bp, Lgals9, Lif, Lrp10, Lrrc17, Lrrc9, Ly6c1, Ly6c2,
Ly6e, Lztfl1, Map3k3, Map3k9, Mapk13, Mark2, Mcpt1, Mcpt2, Mcpt8, Med15, Mllt1, Mocs3, Mospd3, Mov10, Ms4a4b, Ms4a4c, Msh5, Mycn, Myo6, Nabp2, Ncapd2, Nfatc1, Nfic, Nfix, Nherf1,
Nkg7, Cnp, Nppc, Nptxr, Nts, Nynrin, Oas3, Ogdh, Os9, Otud1, P2rx7, P2ry13, Pdgfrl, Pglyrp1, Phf11b, Phyh, Pkmyt1, Plekho2, Pmf1, Pnpla2, Porcn, Prr29, Ptk2b, Rab5b, Raver1, Raver2,
Reep5, Rfx1, Rhpn2, Rmi2, Rpl30-ps9, Rps13-ps2, Rsph10b, Samhd1, Scaf1, Scd2, Scly, Scpep1, Sec31a, Selenow, Sema4d, Septin1, Serpina3f, Aig1, Sf3a2, Sfrp1, Slc10a3, Slc16a3, Gda, Slc38a12, Slc6a13,
Smarcd1, Snw1, Xdh, Sparc, Speer1a, Speer1e, Speer1j, Speer1n, Stat3, Stra6, Sulf2, Sval1, Tapbp, Tbc1d22b, Tbc1d2b, Tbx21, Tgfb1, Tgm2, Tln1, Tmem106a, Tmem132e, Tmem163, Tmem35a, Tnfrsf1b, Tnfrsf8,
Tnp2, Tox, Trac, Trafd1, Trdc, Trp53, Tsc22d4, Tspan5, Uba7, Ube2l6, Ube2v1, Ucp2, Unc93b1, Usp18, Wbp2, Wdr83os, Zbtb45, Zc3h18, Zer1, Zfp385a, Zfp395, Zfp414, Zfp708, Zyx

Down-regulated or lower (250):
Egfr Pik3ca Lpp Pds5b Esco1 Dhx40 Ahctf1 Usf3 Kmt2c Smarca5 Eml4 Morc3 Slc38a8 Taok1 Tlr13 Ppil4 H2-M2 Evi2a Msr1 Fam199x Wapl Rps6ka5 Rora Cd36 Usp15
Jak2 Ube3a Rab34 Pik3c2a Dkc1 Bdp1 Syne1 Fam20c Ddx3x Atr Marco Plxnc1 Rnpc3 Apc Bltp1 Itga6 Zmynd15 Csde1 Ptgr1 Prkdc Edn3 Gnl3 Upf2 Cd2ap Dock11
Clec1b Tfec Shtn1 Mphosph10 Sos1 Zfp97 Dmxl2 Pals2 Sltm Zfyve16 Tinagl1 Spag9 Vmn2r84 Tgfbr1 Tpr Zcchc7 Serpinb9b Procr Septin7 Arhgap5 Hmgb1-ps9 Ankrd12 Thoc2 Brwd3 S100a3
Gnai3 Muc13 Phip Nr1h3 Gm21092 Pus3 Cebpz Mdn1 Rbm26 Runx1t1 Rab7b Il1b Dynlt3 Mycl Top2b Golga5 Mios Ints6 Bod1l Acod1 F10 Tax1bp1 Ccar1 U2surp Eif3s6-ps1
Pikfyve Suz12 Prxl2a Thoc1 Setd2 Gpbp1 Ccnt2 Zc3h15 Mtf2 Csgalnact2 Mbtd1 Neurod4 Cops2 Upf3b Cip2a Ctsk Mdm4 Igip Clec4e Zbtb11 Raly Tbc1d9 Mmp8 Smc2 2610021A01Rik
Map3k2 Trip11 Otud4 Pf4 Serpinb2 Aff4 Fxr1 Ddx10 Il13ra1 Smc5 Cep83 Appl1 Arid2 Mycbp2 Slc39a10 Slc12a2 Rev3l Brca2 Adgrg7 Zfc3h1 Ddx50 Tasor2 Agps Rsrc2 Dst
Phxr4 Eea1 Gm4707 Ssb Mga Senp6 Nbea Clec4n Gm4631 Fam76b St6gal1 Eid3 St8sia4 R3hcc1l Nfat5 Togaram1 Il1a Orc2 C3ar1 Taf1 Haus6 Nbeal1 H2-T24 Macf1 Ccl21f
Dnajc10 Dek Nbn Gtf2h1 Jmjd1c Clec5a Trnt1 Ceacam1 Bcap29 Cd14 Ranbp2 Gpnmb Rpl9-ps4 Cul5 Slc7a11 Nsd1 Rab8b Prg4 Radx Ubn2 Utp20 Arhgap18 Amd1 GM28555 AI606181
Marchf1 Dnttip2 Rabgap1 Ahnak Ppp1cb Paxbp1 Gm4294 Armcx4 Lrrcc1 Cenpq Atp13a3 Adora2b Naa50 Wfdc21 Adgrf5 Syap1 Ccdc40 Usp9x Ythdc2 Tnrc6a F7 Luc7l3 Sacs Rif1 Inhba
Aspm Capn7 Hebp1 Rictor Dock10 Rpl14-ps1 Tlk2 Kif5b Mki67 Bmpr2 Vsig2 Uhmk1 B3galt1 Dpysl3 Rbm27 Atrx Tet2 Ccdc125 Haus3 Fastkd1 Smg1 Eif2s2 Tex11 Hp Slc17a6
